Organism: Homo sapiens
Source: Harmonizome dataset Tahoe Therapeutics Tahoe 100M Perturbation Atlas
Set type: drug perturbation
Association: gene-drug perturbation associations by differential expression of gene following drug perturbation
Measurement: gene expression by RNA-seq

Increased expression (100):
TXNRD1 PABPC1 HSP90AA1 RTN4 TPM3 TOP2A NPM1 NAMPT EEF2 CCNL1 FTH1 TUBB WDR43 CENPF YBX1 USP3 BCLAF1 HSP90AB1 TFPI2 MKI67 PPP3CA FXR1 PSMD14 HSPD1 ZNF292
RPL3 PPP2R2A PFN1 CCT5 NUP58 NQO1 HNRNPA1 PCBP2 NUCKS1 SPAG9 TPX2 FGB YBX3 TMEM123 ITGB1 LDHB SIN3A ADAM9 POTEF KMT2E TUBA1B HNRNPM HDGF TRA2B PRKDC
ENAH MAP1LC3B CHN1 EIF4A1 FAM168A XPO1 HNRNPH3 EEF1G ADAM17 RNF145 EEF1A1 NUP153 DHX9 BIRC3 DHX15 SEMA3C UCK2 IFIT2 PDIA6 ANKRD28 SYNCRIP MIS18BP1 PNN CAPZA2 SMC4
MIER1 ECT2 ENO1 NCEH1 CYP24A1 ANLN OSBPL9 EPB41L2 SMG1 CENPE PAWR SRRM2 CNOT6L EIF5 RPL4 NCKAP1 SCAF4 SNAPC1 TES WBP11 ARL5B LANCL1 ATP5F1B PLEKHB2 EIF5AL1

Decreased expression (100):
ROBO2, PITPNC1, PDE4D, THSD4, DOCK4, SAMD4A, ERO1A, CMIP, DOCK5, SMOC1, SHANK2, IGFBP3, EGFR, FNDC3B, SVIL, KYNU, AHNAK, ARHGAP26, MT2A, PYGL, IER3, FMNL2, AGAP1, GLIS3, SIPA1L1,
UBASH3B, GBE1, LPP, BICC1, PLOD2, EIF1, CAVIN1, DST, TRIO, VCL, FLNB, KCNMA1, SRGAP1, OSMR, TMSB10, MAML3, ACTG1, NFAT5, USP34, ELL2, HSPA5, EFNA5, EXT1, CUX1, TFPI,
IMMP2L, STC1, TPT1, ARHGEF28, HERC4, CFLAR, MTHFD1L, ATXN1, EHBP1, PTPRJ, HIVEP2, MKLN1, RAD51B, SLC35F3, ZSWIM6, PDLIM5, TBC1D8, ZBTB20, DHRSX, MYO1E, ARIH1, BASP1, ASAP1, HLA-B, CDK13,
CSGALNACT1, NEGR1, NHS, PTPRM, NF1, SNX14, SUPT3H, PCNX4, NEBL, BABAM2, HMGA2, MYOF, RERE, MACF1, TTC28, COPA, NUMB, LDHA, SMAD2, NPAS2, UTRN, FAM107B, ACTN1, PHLDB2, LRCH3

Set: Docetaxel (Trihydrate)_NCI-H2030
Docetaxel (Trihydrate) perturbation in NCI-H2030 cell line (Tahoe Therapeutics)
